IFI27
Homo sapiens, Harmonizome dataset LINCS L1000 CMAP CRISPR Knockout Consensus Signatures

interferon, alpha-inducible protein 27.  (NCBI Entrez Gene Database, 3429)

Link: https://ncbi.nlm.nih.gov/gene/3429
Set type: gene perturbation
Association: gene-gene associations by differential expression of gene A following perturbation of gene B
Measurement: gene expression by L1000 assay

Increased expression (250):
NVL, DNAJA3, RNF167, DEGS1, TACSTD2, TGFBI, HSPA1A, GNAS, TFPI2, STK10, SCUBE2, ADAT1, LGALS3BP, PLSCR3, PTGS2, BRD4, G0S2, ACP3, FBXO11, SLCO3A1, TGFB1, UCP2, FBXO28, IL7R, SFTPA2,
FILIP1L, CHAC1, PCP4, CTSH, AKAP8, FAM120A, LTB, P4HB, PRDX2, CALML5, BPHL, F5, LRRFIP1, SPOCK2, DLX2, SRC, TSPAN13, NEFH, CEBPB, HSPA6, JCHAIN, IFI44L, MTF2, LAMP3, RUNX3,
C7, ADGRG2, DMBT1, DYSF, CCL19, FABP4, RBM26, SARAF, CD93, MX1, DNAJC12, KLK2, PDPK1, GANAB, MGRN1, GNMT, KCNK3, CD40, CSDE1, PLAAT3, LCP1, ZMYND8, CNPY3, GTPBP2, IFI44,
ABCC10, ZNF91, HECA, PKD1P1, SLC38A2, ZFAND5, USP36, RTN2, SFTPD, TRIM14, UBR4, POMZP3, KLK3, SEC62, TOMM20, CD36, ELF4, FGG, TRIB2, S100A2, LIMS1, MNT, ATAD2, COCH, NSG1,
PDGFC, NXN, TBC1D8, E2F3, INSM1, ITPRID2, WDR26, ARNT2, CCN3, USP13, RET, HSPH1, SEZ6L2, PPP1R1A, EEF1D, CNIH4, PARP8, DKK3, MMP10, LYZ, LARP1, CTSW, PRKAR2B, CNBP, RRP12,
SNAP23, DES, NELL2, SRPRA, RGS3, INPP5A, CDV3, AMMECR1, ATP5F1E, LDOC1, ADAM23, ANKRD11, TBC1D9, ITGA3, PMEPA1, FBXW12, RFX5, GPR87, C2CD2, RPN2, DUSP6, SPRED2, DSC1, SFTPC, AZGP1,
TAPBP, ST3GAL1, ALOX5, TARP, SDC1, TM7SF2, ABCC4, PDIA3, PTK2, OLFM1, RAPGEF4, HAUS3, SKIC2, MLPH, QSOX1, ELOVL5, MKNK2, ENAH, ADIPOQ, ITM2B, DGKD, ZCCHC2, REEP1, PAX5, ERGIC2,
C4BPA, ASAP2, RAPSN, RREB1, PDE10A, TJAP1, DENND1A, PGLS, CORO2A, ANXA10, NAA16, DCLK1, LTF, ZBTB35, GUSB, CCNL2, MAP7D1, NR4A2, NUSAP1, HERPUD1, NID1, IL1RN, XIC, ECE1, ZNF160,
RNF187, COL9A2, ATP5ME, DHTKD1, SLC6A15, MMP7, MCCC2, MYBPC2, LY6E, SNHG32, SEC16A, OS9, GZMK, PSAP, CST6, RAP1A, AHSP, CTSE, MBNL1, MARCKSL1, CTSA, ITPR3, FOXO1, SLC6A14, RAB7A,
ADGRF5, ASAP1, HSPB1, JUND, TFR2, DEFA4, KPNA6, EGFL6, AOC3, SFTPB, ABCG1, ENO3, RABGGTB, MYO10, CLGN, ATP6V1G1, CACNA1A, BAG6, TBC1D4, CCL15, ATP2A3, CXCL13, PEX10, OBSL1, ASS1

Decreased expression (249):
SSBP2, TSPAN4, PDGFRA, CLDN10, CXCL12, MDFIC, RRAGA, PTPRD, IGFBP6, RCAN1, PLPP3, GLUL, ABCG2, FCGBP, POSTN, TFF3, CLCA1, SEPTIN11, GAS1, FAM3C, MAGEA3, KRT19, IMPA2, MYB, SATB2,
ANGPT1, FGFR3, ACAA2, AUTS2, SCRG1, WASHC4, COBL, HMGB3, AKR1C3, PTGER4, CARMIL1, SERPINI1, CA12, ADD3, ALDH1A1, KRT20, GLDC, CD9, ANPEP, CCN2, TOX, ATP6V1D, MFAP5, RARRES1, ADM,
BHLHE41, EFHD1, BMP4, PNMA2, ISG20, TMEM14A, AKR1B10, CAPG, CYP3A5, HEPH, ACTA2, KRT15, ANO10, TSPAN5, METRN, GMDS, FAR2, EFNB2, NPRL2, LGALS4, IKBKE, MAP7, GSTM2, RRAS2, SGPP1,
NUDT11, AOC1, COL9A3, IGFBP2, CLU, ASXL2, MAP2K6, CDC20, SPATS2L, SERPINB3, PLSCR4, DACT1, SUCLA2, PTPRN2, ID3, AREG, ASH2L, TRPS1, LSM1, PAPSS1, RIMBP2, XPO7, ENPP2, FAM107A, SPINK4,
NAP1L3, EREG, GSTM1, SAP30, NAT1, NT5E, CYFIP1, ALCAM, ASRGL1, GNAI1, DOK5, PLPBP, PAMR1, PRKD3, MYOF, RNPS1, ADH5, GPHN, PNMA8A, NAV3, SELENOP, SCGB2A1, EIF4A3, SDC2, ANXA2,
RRAS, SRPX2, STMN4, GLIPR1, RBBP4, UGT2B17, ADH1C, SIRT3, GMFB, ISLR, PSMB3, RUVBL2, ADA, TSPO, SMAGP, RANBP1, KCNJ2, NR1H3, PADI2, MAN1A1, GPR37, PRODH, FAIM, GLT8D1, MAP1A,
PCDH9, VIM, FLI1, ITM2A, B3GNT2, MUC2, TMEM176A, DNTT, KRT18, DIXDC1, SYNGR3, AGPS, H1-2, CLCA4, KDELR3, TUBB3, ANXA2P2, SLC27A2, ST14, CLDND1, FOCAD, ADAMDEC1, SLC35A5, DPYSL2, RUBCNL,
CD59, SLC46A3, COMMD8, IFITM1, CHMP2B, RHOH, CYB5R2, CRIP1, MNAT1, MME, TCTA, DNAJC6, PDGFRL, SELENOT, SERPINA3, YWHAH, PCCA, AK4, FXYD6, CMAHP, HPGD, FBLN5, EXOC5, TFPI, GABRP,
SDHD, SPINT2, LAIR1, EPS8L2, PI3, ABCB1, KLK10, CHEK2, ADGRE1, ATP5MC1, NCAN, COMMD10, ADAMTS5, TMEM47, RPL39L, KCNJ16, PCK1, UQCRC1, GRAMD1C, TMEM168, CYP1B1, REG3A, BICC1, PITX1, CDX1,
THBS2, PRR5L, NQO1, IFITM2, RPS6KA1, CPD, VRK3, TMT1A, KRAS, FKBP5, FGFR1, OLFML3, VSNL1, NLRP2, PCOLCE, TMEM243, CFD, CHI3L1, ETHE1, COX7A2, LDB2, THYN1, ROPN1B, KIAA0753
